Organism: Homo sapiens
Source: Enrichr library LINCS L1000 Chem Pert
Set type: genes differentially expressed after treatment with a drug or compound
Resource: https://clue.io/

Up-regulated or higher (142):
AAMDC, ABCG2, ABLIM1, ACKR3, ADCY9, ADGRG2, ADH1B, AGT, AKR1C1, AKR1C2, AKR1C3, ALDH3A2, ALOX5AP, AREG, ARHGEF3, ARL4C, ASMTL, ASS1, ATF3, ATP1B1, BAMBI, BTG2, CAMK2N1, CASK, CD24,
CDH1, CDKN1A, CES1, CGA, CHGB, CHST15, CITED2, CLC, CPD, CTSL, CXADR, CXCR4, CYFIP2, CYP1A1, CYP1B1, DAPK1, DUSP6, EDNRB, EEF1A2, EFNB2, ENAH, EPHX1, FBLN1, FHL1, FN1,
FYN, GDF15, GDPD5, GLRX, GNB5, GPC4, GRK5, HEBP1, HECA, HERC5, HES1, HOXA5, HPGD, HSD17B6, HSPA1A, HSPB8, IDS, IFI6, IFIT1, IMPA2, ISG15, ITM2A, KIAA0040, KIF2C, KIF5C,
KLHL24, L1CAM, LBH, LGMN, LIPA, LTA4H, MAFB, MAN1C1, MAOA, MAOB, MAPRE2, MEF2C, MMD, MTUS1, NCALD, NCOA3, NELL2, NFIL3, NPC1, NQO2, OLFM1, OXA1L, PAPSS2, PDLIM3, PLAAT3,
PMAIP1, PRG2, PRKAR2B, PROM1, PSPH, RAB11FIP1, RAB26, RAP1GAP, REEP1, RGCC, RGS10, RGS16, RIMS3, RNF128, RNF24, RPL28, RTN3, RUBCNL, SCGB2A1, SCPEP1, SEL1L3, SLC1A1, SLC2A3, SLPI, SOX4,
SRD5A1, STX1A, STXBP1, TCEA2, TFPI, TFRC, THBD, TIAM1, TIPARP, TKT, TNFAIP8, TNFRSF21, TNNT1, TUBB2A, TXNRD1, WFS1, ZNF331

Down-regulated or lower (82):
- ACAT2 (acetyl-CoA acetyltransferase 2)
- ACP3 (acid phosphatase 3)
- ADI1 (acireductone dioxygenase 1)
- ALCAM (activated leukocyte cell adhesion molecule)
- ALOX5 (arachidonate 5-lipoxygenase)
- AZGP1 (alpha-2-glycoprotein 1, zinc-binding)
- BHLHE41 (basic helix-loop-helix family member e41)
- BNIP3 (BCL2 interacting protein 3)
- CBR3 (carbonyl reductase 3)
- CCNA2 (cyclin A2)
- CFLAR (CASP8 and FADD like apoptosis regulator)
- CNDP2 (carnosine dipeptidase 2)
- CTNND1 (catenin delta 1)
- CXCL10 (C-X-C motif chemokine ligand 10)
- CXCL11 (C-X-C motif chemokine ligand 11)
- CXCL12 (C-X-C motif chemokine ligand 12)
- DKK1 (dickkopf Wnt signaling pathway inhibitor 1)
- DNAJB2 (DnaJ heat shock protein family (Hsp40) member B2)
- DOCK10 (dedicator of cytokinesis 10)
- DPYSL3 (dihydropyrimidinase like 3)
- ECPAS (Ecm29 proteasome adaptor and scaffold)
- EGF (epidermal growth factor)
- EIF5A (eukaryotic translation initiation factor 5A)
- EMG1 (EMG1 N1-specific pseudouridine methyltransferase)
- FIS1 (fission, mitochondrial 1)
- FKBP11 (FKBP prolyl isomerase 11)
- FOSL1 (FOS like 1, AP-1 transcription factor subunit)
- FXYD3 (FXYD domain containing ion transport regulator 3)
- GBE1 (1,4-alpha-glucan branching enzyme 1)
- GBP1 (guanylate binding protein 1)
- GJA1 (gap junction protein alpha 1)
- HACD1 (3-hydroxyacyl-CoA dehydratase 1)
- HCK (HCK proto-oncogene, Src family tyrosine kinase)
- HDGF (heparin binding growth factor)
- HDGFL3 (HDGF like 3)
- HLA-DQA1 (major histocompatibility complex, class II, DQ alpha 1)
- HLA-DQB1 (major histocompatibility complex, class II, DQ beta 1)
- IFRD2 (interferon related developmental regulator 2)
- ILF3 (interleukin enhancer binding factor 3)
- KCNE4 (potassium voltage-gated channel subfamily E regulatory subunit 4)
- KEAP1 (kelch like ECH associated protein 1)
- KLK10 (kallikrein related peptidase 10)
- KLK11 (kallikrein related peptidase 11)
- LOX (lysyl oxidase)
- LSS (lanosterol synthase)
- MAFF (MAF bZIP transcription factor F)
- MAP4K5 (mitogen-activated protein kinase kinase kinase kinase 5)
- MARCKS (myristoylated alanine rich protein kinase C substrate)
- MEIS2 (Meis homeobox 2)
- MICALL1 (MICAL like 1)
- MLLT11 (MLLT11 transcription factor 7 cofactor)
- MOK (MOK protein kinase)
- MRPL15 (mitochondrial ribosomal protein L15)
- MSLN (mesothelin)
- MSMB (microseminoprotein beta)
- MTMR2 (myotubularin related protein 2)
- NBN (nibrin)
- NFKBIA (NFKB inhibitor alpha)
- PDK1 (pyruvate dehydrogenase kinase 1)
- PDLIM1 (PDZ and LIM domain 1)
- PLAGL1 (PLAG1 like zinc finger 1)
- PLK1 (polo like kinase 1)
- PPIF (peptidylprolyl isomerase F)
- PSMB6 (proteasome 20S subunit beta 6)
- PTX3 (pentraxin 3)
- RBM25 (RNA binding motif protein 25)
- S100A9 (S100 calcium binding protein A9)
- SCRN1 (secernin 1)
- SCUBE2 (signal peptide, CUB domain and EGF like domain containing 2)
- SLC16A3 (solute carrier family 16 member 3)
- SLC35B1 (solute carrier family 35 member B1)
- SRGN (serglycin)
- TGFB1I1 (transforming growth factor beta 1 induced transcript 1)
- TLCD3A (TLC domain containing 3A)
- TM4SF1 (transmembrane 4 L six family member 1)
- TNFAIP2 (TNF alpha induced protein 2)
- TP53I3 (tumor protein p53 inducible protein 3)
- TPM1 (tropomyosin 1)
- TPM4 (tropomyosin 4)
- TYMS (thymidylate synthetase)
- WT1 (WT1 transcription factor)
- XBP1 (X-box binding protein 1)

Gene list: LJP008 HA1E 24H-entinostat-10
